# Atazanavir (sulfate)_C-33 A

Organism: Homo sapiens
Source: Harmonizome dataset Tahoe Therapeutics Tahoe 100M Perturbation Atlas
Set type: drug perturbation
Association: gene-drug perturbation associations by differential expression of gene following drug perturbation
Measurement: gene expression by RNA-seq

Atazanavir (sulfate) perturbation in C-33 A cell line (Tahoe Therapeutics)

Increased expression (100):
- GAPDH (glyceraldehyde-3-phosphate dehydrogenase)
- ERO1A (endoplasmic reticulum oxidoreductase 1 alpha)
- UBR5 (ubiquitin protein ligase E3 component n-recognin 5)
- PABPC1 (poly(A) binding protein cytoplasmic 1)
- GBE1 (1,4-alpha-glucan branching enzyme 1)
- LDHA (lactate dehydrogenase A)
- SCD (stearoyl-CoA desaturase)
- RBPJ (recombination signal binding protein for immunoglobulin kappa J region)
- NEBL (nebulette)
- P4HA1 (prolyl 4-hydroxylase subunit alpha 1)
- PIAS2 (protein inhibitor of activated STAT 2)
- RPL11 (ribosomal protein L11)
- ALDH7A1 (aldehyde dehydrogenase 7 family member A1)
- PGK1 (phosphoglycerate kinase 1)
- NGLY1 (N-glycanase 1)
- SMYD3 (SET and MYND domain containing 3)
- HNRNPA1 (heterogeneous nuclear ribonucleoprotein A1)
- SLF1 (SMC5/6 complex localization factor 1)
- KMT2C (lysine methyltransferase 2C)
- ZNF292 (zinc finger protein 292)
- HILPDA (hypoxia inducible lipid droplet associated)
- OGA (O-GlcNAcase)
- WSB1 (WD repeat and SOCS box containing 1)
- NR2F1 (nuclear receptor subfamily 2 group F member 1)
- ASH1L (ASH1 like histone lysine methyltransferase)
- EGLN1 (egl-9 family hypoxia inducible factor 1)
- EEF1A1 (eukaryotic translation elongation factor 1 alpha 1)
- RPL17-C18orf32 (RPL17-C18orf32 readthrough)
- HNRNPU (heterogeneous nuclear ribonucleoprotein U)
- ZFP36L1 (ZFP36 like 1 zinc finger CCCH-type)
- ITGB1 (integrin subunit beta 1)
- RPS6 (ribosomal protein S6)
- JARID2 (jumonji and AT-rich interaction domain containing 2)
- SRRM2 (serine/arginine repetitive matrix 2)
- RPS8 (ribosomal protein S8)
- PDK3 (pyruvate dehydrogenase kinase 3)
- NFIA (nuclear factor I A)
- RPS13 (ribosomal protein S13)
- NAP1L1 (nucleosome assembly protein 1 like 1)
- AGAP1 (ArfGAP with GTPase domain, ankyrin repeat and PH domain 1)
- TAF15 (TATA-box binding protein associated factor 15)
- SMARCC1 (SWI/SNF related BAF chromatin remodeling complex subunit C1)
- TANC2 (tetratricopeptide repeat, ankyrin repeat and coiled-coil containing 2)
- ATRX (ATRX chromatin remodeler)
- VMP1 (vacuole membrane protein 1)
- SOX4 (SRY-box transcription factor 4)
- SREK1 (splicing regulatory glutamic acid and lysine rich protein 1)
- SRSF4 (serine and arginine rich splicing factor 4)
- RPL7 (ribosomal protein L7)
- PHIP (PHIP subunit of CUL4-Ring ligase complex)
- SPATS2 (spermatogenesis associated serine rich 2)
- FMNL2 (formin like 2)
- MED13 (mediator complex subunit 13)
- CHD1 (chromodomain helicase DNA binding protein 1)
- KMT2E (lysine methyltransferase 2E (inactive))
- ATP11A (ATPase phospholipid transporting 11A)
- FOXO3 (forkhead box O3)
- GNPDA1 (glucosamine-6-phosphate deaminase 1)
- ATRN (attractin)
- ENO1 (enolase 1)
- PITPNC1 (phosphatidylinositol transfer protein cytoplasmic 1)
- TPI1 (triosephosphate isomerase 1)
- RPL13A (ribosomal protein L13a)
- BNIP3 (BCL2 interacting protein 3)
- VIM (vimentin)
- ATP2B1 (ATPase plasma membrane Ca2+ transporting 1)
- RPL5 (ribosomal protein L5)
- PHLPP1 (PH domain and leucine rich repeat protein phosphatase 1)
- PNISR (PNN interacting serine and arginine rich protein)
- RPS27A (ribosomal protein S27a)
- SBF2 (SET binding factor 2)
- MYL12B (myosin light chain 12B)
- HNRNPR (heterogeneous nuclear ribonucleoprotein R)
- SPRED1 (sprouty related EVH1 domain containing 1)
- KIAA1958 (KIAA1958)
- RPL31 (ribosomal protein L31)
- CABIN1 (calcineurin binding protein 1)
- ERC1 (ELKS/RAB6-interacting/CAST family member 1)
- PPFIA1 (PPFI scaffold protein A1)
- SLC2A3 (solute carrier family 2 member 3)
- ADNP (activity dependent neuroprotector homeobox)
- RNF150 (ring finger protein 150)
- SLMAP (sarcolemma associated protein)
- PABPN1 (poly(A) binding protein nuclear 1)
- EIF4A2 (eukaryotic translation initiation factor 4A2)
- GYS1 (glycogen synthase 1)
- SEC63 (SEC63 protein translocation regulator)
- NEDD4L (NEDD4 like E3 ubiquitin protein ligase)
- KTN1 (kinectin 1)
- GJA1 (gap junction protein alpha 1)
- RPL30 (ribosomal protein L30)
- TOP2B (DNA topoisomerase II beta)
- ARFGEF3 (ARFGEF family member 3)
- ARID2 (AT-rich interaction domain 2)
- TPD52 (tumor protein D52)
- EIF3L (eukaryotic translation initiation factor 3 subunit L)
- RPS12 (ribosomal protein S12)
- NUP58 (nucleoporin 58)
- KDM2A (lysine demethylase 2A)
- BRWD3 (bromodomain and WD repeat domain containing 3)

Decreased expression (100):
- ERBB4 (erb-b2 receptor tyrosine kinase 4)
- CADM2 (cell adhesion molecule 2)
- SLIT2 (slit guidance ligand 2)
- RAD51B (RAD51 paralog B)
- TENM3 (teneurin transmembrane protein 3)
- CDH18 (cadherin 18)
- RIGI (RNA sensor RIG-I)
- ARHGAP32 (Rho GTPase activating protein 32)
- STAT1 (signal transducer and activator of transcription 1)
- APBB2 (amyloid beta precursor protein binding family B member 2)
- ZC3HAV1 (zinc finger CCCH-type containing, antiviral 1)
- CTNNA3 (catenin alpha 3)
- BNC2 (basonuclin zinc finger protein 2)
- ZFAND3 (zinc finger AN1-type containing 3)
- IFI6 (interferon alpha inducible protein 6)
- TRIO (trio Rho guanine nucleotide exchange factor)
- ISG15 (ISG15 ubiquitin like modifier)
- RAB7A (RAB7A, member RAS oncogene family)
- HSPA5 (heat shock protein family A (Hsp70) member 5)
- TMEM178B (transmembrane protein 178B)
- CENPF (centromere protein F)
- RPL38 (ribosomal protein L38)
- MCTP1 (multiple C2 and transmembrane domain containing 1)
- NALF1 (NALCN channel auxiliary factor 1)
- CMSS1 (cms1 ribosomal small subunit homolog)
- FBXL7 (F-box and leucine rich repeat protein 7)
- NT5C2 (5'-nucleotidase, cytosolic II)
- EMP1 (epithelial membrane protein 1)
- DCDC2 (doublecortin domain containing 2)
- PARP14 (poly(ADP-ribose) polymerase family member 14)
- ANXA2 (annexin A2)
- PPHLN1 (periphilin 1)
- DDX60L (DExD/H-box 60 like)
- RBM28 (RNA binding motif protein 28)
- PPP1R10 (protein phosphatase 1 regulatory subunit 10)
- CRK (CRK proto-oncogene, adaptor protein)
- DOCK3 (dedicator of cytokinesis 3)
- EXOC4 (exocyst complex component 4)
- CCSER1 (coiled-coil serine rich protein 1)
- BACH2 (BACH transcriptional regulator 2)
- TPX2 (TPX2 microtubule nucleation factor)
- HMGB1 (high mobility group box 1)
- LMAN1 (lectin, mannose binding 1)
- KCNH5 (potassium voltage-gated channel subfamily H member 5)
- RBBP6 (RB binding protein 6, ubiquitin ligase)
- MLIP (muscular LMNA interacting protein)
- C1orf159 (chromosome 1 open reading frame 159)
- DOCK1 (dedicator of cytokinesis 1)
- PDIA4 (protein disulfide isomerase family A member 4)
- HERC5 (HECT and RLD domain containing E3 ubiquitin protein ligase 5)
- TCF12 (transcription factor 12)
- VTI1A (vesicle transport through interaction with t-SNAREs 1A)
- AKAP6 (A-kinase anchoring protein 6)
- NOP56 (NOP56 ribonucleoprotein)
- TRMT11 (tRNA methyltransferase 11)
- CLINT1 (clathrin interactor 1)
- SIPA1L1 (signal induced proliferation associated 1 like 1)
- TMEM259 (transmembrane protein 259)
- ASPM (assembly factor for spindle microtubules)
- PNPT1 (polyribonucleotide nucleotidyltransferase 1)
- IARS1 (isoleucyl-tRNA synthetase 1)
- DNAH14 (dynein axonemal heavy chain 14)
- VWA8 (von Willebrand factor A domain containing 8)
- KIAA1671 (KIAA1671)
- SETX (senataxin)
- SND1 (staphylococcal nuclease and tudor domain containing 1)
- SEMA3D (semaphorin 3D)
- GNL3L (G protein nucleolar 3 like)
- TRAPPC9 (trafficking protein particle complex subunit 9)
- NAF1 (nuclear assembly factor 1 ribonucleoprotein)
- FAF1 (Fas associated factor 1)
- BHLHE40 (basic helix-loop-helix family member e40)
- RAB3GAP1 (RAB3 GTPase activating protein catalytic subunit 1)
- ZSWIM6 (zinc finger SWIM-type containing 6)
- HDAC4 (histone deacetylase 4)
- PMP22 (peripheral myelin protein 22)
- DIAPH2 (diaphanous related formin 2)
- TMEM117 (transmembrane protein 117)
- STX8 (syntaxin 8)
- FTO (FTO alpha-ketoglutarate dependent dioxygenase)
- PRH1 (proline rich protein HaeIII subfamily 1)
- CENPE (centromere protein E)
- LOC102724023 (glutamine amidotransferase class 1 domain containing 3B)
- PTBP1 (polypyrimidine tract binding protein 1)
- AGPAT3 (1-acylglycerol-3-phosphate O-acyltransferase 3)
- NDRG1 (N-myc downstream regulated 1)
- BAZ1A (bromodomain adjacent to zinc finger domain 1A)
- IMMP2L (inner mitochondrial membrane peptidase subunit 2)
- ARL6IP1 (ARL6 interacting reticulophagy regulator 1)
- PCNX4 (pecanex 4)
- ZNRF3 (zinc and ring finger 3)
- P4HB (prolyl 4-hydroxylase subunit beta)
- EP400 (E1A binding protein p400)
- RGS12 (regulator of G protein signaling 12)
- MYO9A (myosin IXA)
- HNRNPM (heterogeneous nuclear ribonucleoprotein M)
- NID1 (nidogen 1)
- TOM1L2 (target of myb1 like 2 membrane trafficking protein)
- SNW1 (SNW domain containing 1)
- RPS2 (ribosomal protein S2)
